Gene list: Glasdegib_NCI-H23
Species: Homo sapiens
Database: Harmonizome dataset Tahoe Therapeutics Tahoe 100M Perturbation Atlas
Description: Glasdegib perturbation in NCI-H23 cell line (Tahoe Therapeutics)
Set type: drug perturbation
Association: gene-drug perturbation associations by differential expression of gene following drug perturbation
Measurement: gene expression by RNA-seq

Increased expression (100):
HSP90AB1, TFPI2, PABPC1, TXNRD1, CSDE1, MARCHF4, OGA, KDM2A, NPM1, XPO1, KTN1, TOP2A, TRIO, HSPD1, SLC2A3, RTN4, CALM2, NAP1L1, PPME1, SET, EIF3A, TPM3, PHIP, TOP2B, MATR3,
PRRC2C, SRPK1, ZFR, MYL12B, PLCB4, MKI67, TM4SF1, LUC7L3, RBM25, IGF2BP3, KIF5B, PGK1, EIF4B, GATAD2B, SMC4, CRIM1, NAMPT, EIF4A1, B4GALT5, PTGES3, NCAPD2, HSP90AA1, HNRNPA1, ZNF292, NCKAP1,
RUSC2, SINHCAF, EPN2, IPO7, KDM3A, CKAP5, CTTNBP2NL, ZNF638, RB1CC1, CENPF, CCND2, SEPTIN7, PCNX1, TPR, ANKRD36, SSB, BBX, ARID2, ANXA5, MIS18BP1, GOLGA4, BRWD3, KPNA4, KDM7A, SMCHD1,
CDYL, PPP2R2A, RASA2, CCT6A, ADAM9, SPAG9, VIM, DLGAP5, TEAD1, ANP32E, KMT2E, DNAJC5, PPFIA1, TNPO1, TPX2, CEP192, ZNF654, CBX3, NEK7, TPI1, BZW1, PRKRIP1, ZFC3H1, ESYT2, CSNK1A1

Decreased expression (100):
GAPDH, ITPR2, MCL1, PDE4D, THSD4, VCL, PDE10A, EGR1, MTHFD1L, AEBP2, OSMR, INTS6, TANC2, HMGA2, RAD51B, RIMS2, PRH1, AFF3, ZCCHC7, NCOA7, SCD, IFI6, EIF4G3, TAS2R14, SHANK2,
ZBTB20, HLA-B, ATXN1, FNDC3B, WWOX, WNT2B, TMSB10, HSPA5, RYR3, IGF1R, EXOC4, PARP14, PDLIM5, RAB7A, NABP1, HERC4, KCNMA1, PITPNC1, FBXO11, RPL35A, AGAP1, ERO1A, ZSWIM6, RNF213, CUX1,
CSGALNACT1, IMMP2L, ATRX, GNB1, ATG7, ITGB1, PRKCE, MDGA2, PATJ, MBD5, CACNA2D1, EHBP1, DENND5B, TPT1, EML4, NEK10, RABGAP1L, TPM4, PYGL, RBM39, FMNL2, PCNX4, GBE1, NF1, USP34,
EGFR, FMN1, EIF2AK2, TAPBP, MCTP1, GOLGB1, GPATCH2L, ACTG1, HDAC8, PMEPA1, TRIP12, P4HB, RPL31, ARMH4, SUPT3H, PTPRN2, LOC102724023, ERC1, WWTR1, EPC2, LOXL2, TRMT11, RPL37, DDIT3, EXT1
